# CRCGN013_HEPG2_24H:D08

Organism: Homo sapiens
Source: Harmonizome dataset Carcinogenome Chemical Perturbation Carcinogenicity Signatures
Set type: small molecule perturbation
Association: gene-small molecule perturbation associations by differential expression of gene following small molecule perturbation
Measurement: gene expression by L1000 assay

2-chloro-p-phenylenediamine sulfate 20.0 um perturbation at 24 h in HEPG2 (Carcinogenome)

Increased expression (176):
CDPF1, TXNRD1, ABHD4, CTSL, FOSL1, CNPY3, HMOX1, LRP10, STX1A, BZW2, KLHL21, INPP1, EGR1, TIMP2, LCN2, HSPA1A, GPC1, SQOR, KIFBP, SQSTM1, MTHFD2, MVP, MLLT11, IL4R, TIPARP,
MYC, ANO1, FASTKD5, RALB, ALAS1, FOS, RRAGA, KEAP1, HSPA1B, IGFBP3, GRB10, IER3, DYNLT3, NANOS3, TERF2IP, UGDH, SMAD3, ARHGEF2, POLD4, EIF4EBP1, MMP1, TPD52L2, GFOD1, PLK3, BIRC2,
TOMM34, MOK, ACOT9, CYCS, NFKBIA, NFIL3, E2F2, UBE2A, TRIB1, INPP4B, MAPK13, ABL1, GNAI1, ZFP36, SRC, FHL2, MAD2L1BP, YIPF3, IKZF1, TRIM13, DDIT4, KDM5A, RAB11FIP2, PMAIP1, TWF2,
PRKCD, TBP, PSMD2, PHKA1, TICAM1, CASC3, MAFG, CDC45, PRAF2, IER2, CAB39, CD55, LOC127933115, CLIP4, ASCC3, ARID4B, ATF3, CDK7, H2BC21, PDGFA, JUN, TUBB6, DNAJB2, ITCH, KIF5C,
CNIH4, BECN1, MICALL1, SPAG9, TAF1D, DYNC1H1, H2BC12, COQ10B, RAP1GAP, RFK, GTPBP2, SPSB1, IARS1, GLRX2, LOC128125814, ITGA10, IL37, EGR3, POMT2, CYP4F11, FRS2, NUP58, PMS2, TPRA1, TSTD2,
SERPINB6, THBD, TNIP1, ST3GAL1, GFPT1, BCL10, TDP2, YME1L1, PRKCQ, SERPINE1, NUDT9, WASF3, GHITM, YJU2B, CAMTA2, DHRS7, PSMD14, SMURF2, TUT7, H2AC6, MIDEAS, ABCB6, SMURF1, FLNB, BAALC,
HPSE, BYSL, NSUN3, DNAJB1, AARSD1, GNG12, RNF113A, SLC3A2, TRMO, FBXO28, CHN1, PPRC1, ARL8B, SLC7A11, SEMA3B, DUSP6, XPA, IL1B, GADD45A, GCLC, PCNX1, RND3, TP53BP2, EIF6, VSIG2,
MRPS10

Decreased expression (204):
C5, B4GAT1, PECR, CDC20, ISOC1, UBE2C, RFC2, RPS4Y1, FDFT1, FGFR4, TOP2A, AURKB, MELK, LBR, SOAT2, PLEKHJ1, CCNA2, MYBL2, ZW10, PSRC1, ALDOC, PCCB, CCNB1, STMN1, PLK1,
CDK1, BUB1B, PEG10, STUB1, BIRC5, C2CD5, POLR1A, POLE2, TCTN1, YKT6, ADI1, PROS1, KIF11, CHEK1, HMGA2, HMGCR, HMGCS1, CNDP2, NUP85, EPB41L2, SUV39H1, AKR7A2, MSH2, NIPSNAP1, PGAM4,
ECH1, ALDH7A1, LOC124907782, PCNA, NT5DC2, HADH, DCK, TMEM97, DNMT1, KIF4A, PGM1, AMDHD2, TMEM106C, LSM6, PKIG, NCAPD2, LDHD, AKAP8, FIRRM, FEN1, MIS18A, MSH6, CCNF, S100A4, TRMT5,
HMGN1, KIF14, PAFAH1B3, NUP133, DLGAP5, SLC7A5, CD320, CEBPA, KIF15, ST6GALNAC2, MCM10, MRPL12, ZMIZ1, KLHDC2, DBF4, PARP1, NUDT1, PCBD1, CNN2, LMNB1, CRELD2, DERA, MAD2L1, AURKA, KREMEN2,
NCAPG2, TEDC2, DHX57, CDCA8, CHEK2, HAT1, GFUS, DENND2D, ASF1B, TRIP13, ARID3A, FBXO5, NCAPH, KIFC1, GTPBP3, PSMG1, SYNE2, PLS1, GNAS, CDK2, DAG1, WRAP53, KHK, MLEC, CHRNB1,
LPCAT1, RFC3, ANAPC15, GINS2, SPDL1, ALDH4A1, CDKN3, UXT, CHAF1B, GTF2A2, VRK1, HMGB2, CENPA, EIF2AK2, OIP5, SLC50A1, APOM, LAGE3, NUCKS1, ZNF586, BNIP3, NDC1, TUBA3E, RFC4, PYCR1,
RHOT2, LRIG1, RACGAP1, SNRNP25, GDPD5, ZNF274, DCXR, GPS1, RFC5, IREB2, RAB15, TMPO, ARID5B, SNRNP40, COL3A1, FTO, SLC37A4, IFT81, RNPS1, SHMT1, HYDIN, MVD, H2AX, PDXDC1, EGF,
PRUNE1, DECR1, DNAAF2, CENPX, UBE2G2, PIMREG, TOR3A, CDK4, ZWINT, SLC25A1, PAXIP1, CASP3, ATAD2, VPS26C, FOXM1, ANP32A, DONSON, TMA16, DNM1L, PCYT2, TCTN2, CCNB2, CDCA3, PGAP2, ZNF83,
UBR7, EMC9, SNRPA, MCM4
